Gene list: CPC016 HEPG2 6H-ter14687-10.0
Species: Homo sapiens
Database: Enrichr library LINCS L1000 Chem Pert
Set type: genes differentially expressed after treatment with a drug or compound
Resource: https://clue.io/

Up-regulated or higher (32):
ACOT9 MELK ERLIN1 SYNGR3 HEMK1 BNC2 EPS8 NREP TMEM258 PMP22 SH3BP5 LOXL1 AMZ2 BRCA2 CDHR1 APOBR ALDH4A1 EEF1A2 DICER1 RAB27A CBLB PTK2B ASGR2 AP3D1 BSPRY
PPIA NPBWR2 OLFML2B IGHM HSPH1 PHGDH APOC4

Down-regulated or lower (49):
XK, APMAP, LSM14A, ITCH, HTR2C, CLINT1, DPYSL4, NBR1, KLHL22, RPA1, DR1, CYLD, ARID3B, FERMT2, MTMR7, HAVCR1, PHC1, ESR1, NALF2, GRM5, REEP4, ASCL1, NCR3, CASP1, TIMM9,
RREB1, GTF2H2B, PTPRA, BMP7, APEH, CCDC40, CHML, FGFR3, NPEPL1, CFH, MEIS3P1, MAP2K2, ATF4, ADAMTS8, ARID1A, CNOT8, ATP6V0E1, DTNA, CCNC, AAK1, SRC, FPGS, NRG1, IGFALS
